# BRD-K69932463_AZD-8055_LNCAP_3_h_3.33_um

Organism: Homo sapiens
Source: Harmonizome dataset LINCS L1000 CMAP Signatures of Differentially Expressed Genes for Small Molecules
Set type: small molecule perturbation
Association: gene-small molecule associations by differential expression of gene following small molecule perturbation
Measurement: gene expression by L1000 assay

Increased expression (43):
- ADAMTS5 (ADAM metallopeptidase with thrombospondin type 1 motif 5)
- PDZRN3 (PDZ domain containing ring finger 3)
- GOLM1 (golgi membrane protein 1)
- CBLB (Cbl proto-oncogene B)
- TNIK (TRAF2 and NCK interacting kinase)
- CCN5 (cellular communication network factor 5)
- ANXA5 (annexin A5)
- FAM13A (family with sequence similarity 13 member A)
- VCAN (versican)
- 1060P11.3
- GOLGA8B (golgin A8 family member B)
- CD44 (CD44 molecule (IN blood group))
- KDM3A (lysine demethylase 3A)
- SRRM2 (serine/arginine repetitive matrix 2)
- ZNF292 (zinc finger protein 292)
- CLEC2B (C-type lectin domain family 2 member B)
- NCALD (neurocalcin delta)
- SRPX (sushi repeat containing protein X-linked)
- ARID5B (AT-rich interaction domain 5B)
- HMGB2 (high mobility group box 2)
- SAT1 (spermidine/spermine N1-acetyltransferase 1)
- HMOX1 (heme oxygenase 1)
- CXCL8 (C-X-C motif chemokine ligand 8)
- RORA (RAR related orphan receptor A)
- MBNL2 (muscleblind like splicing regulator 2)
- TENT5A (terminal nucleotidyltransferase 5A)
- HERC5 (HECT and RLD domain containing E3 ubiquitin protein ligase 5)
- ANKRD36B (ankyrin repeat domain 36B)
- EPS8 (EGFR pathway substrate 8, signaling adaptor)
- GOLGA8A (golgin A8 family member A)
- MAF (MAF bZIP transcription factor)
- GPC4 (glypican 4)
- CX3CR1 (C-X3-C motif chemokine receptor 1)
- LDLR (low density lipoprotein receptor)
- SEMA3C (semaphorin 3C)
- TGFBR3 (transforming growth factor beta receptor 3)
- NFIB (nuclear factor I B)
- TCN1 (transcobalamin 1)
- SOX4 (SRY-box transcription factor 4)
- OGA (O-GlcNAcase)
- IL17RB (interleukin 17 receptor B)
- MATN2 (matrilin 2)
- PAPSS2 (3'-phosphoadenosine 5'-phosphosulfate synthase 2)

Decreased expression (47):
CLCA4, ECM1, CLU, WFDC2, HSPA1A, AGR2, CAMK2N1, IGKV4-1, MEIS1, TMEM176B, CFH, SNAP25, HILPDA, EIF5A, PSAT1, PPP1R3C, POLG2, LCN2, RBM15B, PSCA, ETS2, CP, USP6NL, WFS1, SYT1,
RAC2, CD24, CYB5A, PITX1, MID1IP1, DDIT4, DICER1, CXCL10, CXCL11, MEIS2, CRYBG1, CDC25A, RTN1, DACH1, SST, ARNT2, NR2F6, TCF4, MAT2A, BEX1, TRIB3, GRIA2
